Organism: Homo sapiens
Source: CM4AI KOLF21J CRISPRi Gene Perturbation Atlas, Harmonizome

Up-regulated genes (322):
ABHD6, ACP4, ACTL6B, ADAM32, ADAMTS17, ADAMTS4, ADAT3, ADD1, ADGRG1, AGR2, AHSG, AK3, ALDH1L1, AMBP, ANKRD61, APBB1IP, APOM, AQP6, ARSF, ASB2, ATF1, ATF4, AURKC, B4GALNT1, B4GALNT2,
BCAS1, BCL6B, BGN, BORCS6, BTBD19, BTN3A1, C17orf114, C17orf78, C19orf73, C1orf210, C1orf74, C1QTNF6, C1QTNF9, C22orf31, CA7, CCDC102A, CCDC183, CCDC192, CCDC74B, CCDC78, CDH12, CDS1, CEACAM21, CEP41, CERCAM,
CFAP119, CFAP161, CGB7, CHODL, CIROZ, CLCF1, CLDN14, CLPSL2, CNN1, CNTN3, COL7A1, COLEC10, COPZ2, CPA2, CPHXL, CPLX4, CPXM1, CPZ, CRYBG3, CSF1, CSRNP1, CTXN2, CXCR2, CXCR6, CYP7B1,
CYTIP, DAW1, DBH, DBP, DDX47, DHCR24, DIXDC1, DNAAF1, DNAAF3, DNAJB13, DNASE2B, DRD2, DUOX1, DVL1, EFCAB3, EPHA5, ERCC6L2, ERFL, ETFBKMT, EXD1, EXOC1L, FAHD2A, FAM178B, FAM209A, FBP1,
FGF18, FGG, FNDC11, FSCN2, FUCA1, GARIN6, GBP6, GCSAM, GHDC, GIP, GLOD5, GLYATL1B, GOLGA6L7, GOLGA8H, GPM6A, GPR61, GRID1, GRIK3, GRM2, GTF2IRD1, GUCY2D, HAO2, HDHD2, HEXA, HROB,
HTR1E, IDUA, IFT52, IL1A, IL36B, IL37, IL4I1, IL5RA, INAFM1, INHBA, IQCM, IRGM, IRX5, IZUMO2, IZUMO4, KCNA2, KCNH1, KCNJ12, KCNK9, KCTD17, KCTD21, KCTD4, KLB, KLHL34, KRT86,
LCNL1, LHCGR, LINC02798, LIPJ, LRRC26, LRRK2, LYPD5, LYZ, MANSC4, MAP1LC3C, MARCHF8, MARCOL, MARVELD2, MBD3L3, MCCC1, MDFIC2, MEIG1, MEIOB, MGARP, MIB2, MINDY4B, MMAA, MTO1, MYH15, MYO7A,
MYORG, NCCRP1, NDFIP2, NFIX, NHLH2, NIBAN3, NKD2, NLRP7, NOBOX, NOTCH2NLR, NOXO1, NPAS4, NPR3, NR1D2, NRG4, NRROS, NUDT18, NWD1, OR4D1, OSBPL2, OSTN, OVOL1, PAX9, PCDHB1, PCDHB4,
PHYHIPL, PKHD1L1, PLBD2, PLCD4, PLCL1, PLET1, PNMA6F, POPDC2, PPP6R3, PRICKLE4, PRKAG2, PRPF38B, PRRC1, PTCD1, PTPRB, RAB2A, RAB4B, RAB7A, RAD9B, RAG1, RGS11, RGS3, RHAG, RIBC1, RIC8B,
RIMS3, RIN1, RNASE6, RNASE9, RPGRIP1, RSPH10B, RSPH9, SCARF1, SCIN, SGCZ, SHISA8, SHOX2, SLC14A2, SLC16A8, SLC1A2, SLC22A6, SLC25A34, SLC2A7, SLC37A2, SLC38A7, SLC4A8, SLC6A18, SLC7A5, SLC7A9, SMIM24,
SOAT2, SORBS2, SOST, SP4, SPATA31G1, SPDYE16, SPDYE8, SPEGNB, SPINK1, SPRR2D, SRRM5, SSX2IP, ST18, STRIT1, SULT1A2, SYNE4, TAF15, TAS2R30, TDO2, TDRD5, TENT5C, TEX19, TFB1M, TIE1, TIFA,
TIMM10, TIMM23, TLR7, TMEM100, TMEM120A, TMEM139, TMEM255B, TMEM61, TMPRSS2, TMTC3, TNFSF4, TPBGL, TPRKB, TREH, TRIM15, TRPA1, TSC1, TSGA10IP, TSPAN1, TTC22, TTLL10, UBXN10, UGT1A8, USP24, USP25,
VSTM1, WBP2NL, WDR64, XK, XKR7, ZAR1L, ZBTB17, ZEB2, ZFP36, ZNF222, ZNF233, ZNF235, ZNF277, ZNF282, ZNF366, ZNF44, ZNF497, ZNF524, ZNF575, ZNF618, ZNF75D, ZNF91

Silenced gene: EIF3L
